Organism: Homo sapiens
Source: Harmonizome dataset Tahoe Therapeutics Tahoe 100M Perturbation Atlas
Set type: drug perturbation
Association: gene-drug perturbation associations by differential expression of gene following drug perturbation
Measurement: gene expression by RNA-seq

Increased expression (100):
ZC3HAV1, GAPDH, NDRG1, ELL2, FTL, PTMA, NAMPT, RBM39, MT2A, TRIO, CALD1, CD44, PKM, KMT2E, TRA2A, MYH9, FAM13A, ARRDC3, ADM, TMSB10, ZNF292, RPL11, RTN4, MATR3, HIF1A,
MYOF, FNDC3B, GPC6, POLR2A, RAB1A, RPS6, KTN1, MYO10, SP100, PLAUR, ETS1, PABPC1, RNF145, UGCG, ABL2, NPM1, PPP2R2A, MEF2A, HSP90AB1, RYBP, SET, S100A9, FUS, RLF, SLC2A3,
CSNK1A1, NOP58, HMGCS1, H3-3B, PCBP2, SPAG9, EGR1, MSN, DDIT4, CCNL1, SBF2, AKAP12, SPARC, ARID4B, TXNIP, MAP4K4, RNF19A, HSP90AA1, ERBIN, PRRC2C, FMNL2, IFI44, PPP1CB, WDR43, UBC,
UACA, WTAP, ESYT2, FOSL1, HILPDA, NF1, UBE2B, ZNF148, RAB2A, YWHAZ, EIF5B, YTHDC1, NUCKS1, CTNNB1, CALM2, TAX1BP1, HSPA9, RPS2, SLC35F5, AP2B1, CCNI, ANLN, B2M, PUM2, PDK3

Decreased expression (100):
HSPA5, TIMP3, COL6A3, AHNAK, FN1, IGFBP3, HMGA2, LOX, TGFBI, CDH13, CALU, HSP90B1, NRXN3, CXCL8, COL6A2, CANX, F3, P4HA2, EGFR, PDE4D, AGAP1, STC1, GNB1, HDLBP, AFF3,
PRSS23, HLA-A, DNAH11, RAI14, SPDYA, ATXN1, SDC4, ZMYND8, BIRC6, HLA-B, SEC24D, SEC31A, KAZN, INTS6, KCNMA1, KMT2C, TNS3, OSMR, RAD51B, VIM, COG6, COL5A1, TMEM158, LIMS1, AUTS2,
PRKCA, MYO9A, NAV1, GOLGB1, SYNGAP1, FBXO11, PDLIM5, PDIA4, SMYD3, FBN1, SND1, WNT5A, VCL, DPYD, PTPN12, HLA-C, BCAT1, DKK3, FNIP1, MYCBP2, P4HB, APBB2, LRRFIP1, DNAAF9, ITGA5,
UMAD1, ZCCHC7, PRELID2, PDIA5, SOX5, PID1, FKBP10, PSD3, COL6A1, TAS2R14, CDK13, GPR173, DIAPH3, CA12, FAF1, GOLM2, TTC3, AGO3, CHD9, RAPGEF2, PCNX4, BBS9, BICD1, ANKIB1, HIP1

Gene list: Fingolimod (hydrochloride)_SW 1088
Fingolimod (hydrochloride) perturbation in SW 1088 cell line (Tahoe Therapeutics)
